Organism: Mus musculus
Source: Enrichr library SysMyo Muscle Gene Sets
Set type: genes differentially expressed in disease samples or models against controls
Resource: http://sys-myo.rhcloud.com/

Down-regulated or lower (50):
- Fbp2 (fructose bisphosphatase 2)
- Hspb6 (heat shock protein family B (small) member 6)
- Hadh (hydroxyacyl-Coenzyme A dehydrogenase)
- Decr1 (2,4-dienoyl CoA reductase 1, mitochondrial)
- Cpt2 (carnitine palmitoyltransferase 2)
- Coq3 (coenzyme Q3 methyltransferase)
- Gpam (glycerol-3-phosphate acyltransferase, mitochondrial)
- Hsdl2 (hydroxysteroid dehydrogenase like 2)
- Plbd1 (phospholipase B domain containing 1)
- P3h4 (prolyl 3-hydroxylase family member 4 (non-enzymatic))
- Cnksr3 (Cnksr family member 3)
- Acot2 (acyl-CoA thioesterase 2)
- Agpat2 (1-acylglycerol-3-phosphate O-acyltransferase 2)
- Elmod3 (ELMO/CED-12 domain containing 3)
- Eci2 (enoyl-Coenzyme A delta isomerase 2)
- Hadha (hydroxyacyl-CoA dehydrogenase trifunctional multienzyme complex subunit alpha)
- Apbb1 (amyloid beta precursor protein binding family B member 1)
- Slc25a22 (solute carrier family 25 (mitochondrial carrier, glutamate), member 22)
- Acadm (acyl-Coenzyme A dehydrogenase, medium chain)
- Creg1 (cellular repressor of E1A-stimulated genes 1)
- Nceh1 (neutral cholesterol ester hydrolase 1)
- Ephx2 (epoxide hydrolase 2, cytoplasmic)
- Chkb (choline kinase beta)
- Dhrs4 (dehydrogenase/reductase 4)
- Eci1 (enoyl-Coenzyme A delta isomerase 1)
- Acsl1 (acyl-CoA synthetase long-chain family member 1)
- Fah (fumarylacetoacetate hydrolase)
- Plpp1 (phospholipid phosphatase 1)
- Ppara (peroxisome proliferator activated receptor alpha)
- Cat (catalase)
- Pex11a (peroxisomal biogenesis factor 11 alpha)
- Plin5 (perilipin 5)
- Tesc (tescalcin)
- Aldh9a1 (aldehyde dehydrogenase 9, subfamily A1)
- Me1 (malic enzyme 1, NADP(+)-dependent, cytosolic)
- Retsat (retinol saturase (all trans retinol 13,14 reductase))
- Cd36 (CD36 molecule)
- Acads (acyl-Coenzyme A dehydrogenase, short chain)
- Bri3bp (Bri3 binding protein)
- Acat1 (acetyl-Coenzyme A acetyltransferase 1)
- Acadvl (acyl-Coenzyme A dehydrogenase, very long chain)
- Gna12 (guanine nucleotide binding protein, alpha 12)
- Etfdh (electron transferring flavoprotein, dehydrogenase)
- Acaa2 (acetyl-CoA acyltransferase 2)
- Acadl (acyl-Coenzyme A dehydrogenase, long-chain)
- Paqr9 (progestin and adipoQ receptor family member IX)
- Mlycd (malonyl-CoA decarboxylase)
- Slc25a20 (solute carrier family 25 (mitochondrial carnitine/acylcarnitine translocase), member 20)
- Ech1 (enoyl coenzyme A hydratase 1, peroxisomal)
- Comt (catechol-O-methyltransferase)

Set: MGS730 Murine age11wk heart male PPARalpha KO v WT GSE14395
Study: GSE14395
